Gene set: CPC009 MCF7 6H-BRD-K26300881-10.0
Species: Homo sapiens
Database: Enrichr library LINCS L1000 Chem Pert
Set type: genes differentially expressed after treatment with a drug or compound
Resource: https://clue.io/

Up-regulated or higher (33):
- ALDOB (aldolase, fructose-bisphosphate B)
- LOC100170939
- LOXL1 (lysyl oxidase like 1)
- APBB2 (amyloid beta precursor protein binding family B member 2)
- MBNL2 (muscleblind like splicing regulator 2)
- RPAP1 (RNA polymerase II associated protein 1)
- USP14 (ubiquitin specific peptidase 14)
- IRS4 (insulin receptor substrate 4)
- DTL (denticleless E3 ubiquitin protein ligase adapter)
- PTK2B (protein tyrosine kinase 2 beta)
- CDHR1 (cadherin related family member 1)
- AMT (aminomethyltransferase)
- MELK (maternal embryonic leucine zipper kinase)
- BCL2 (BCL2 apoptosis regulator)
- ABCA1 (ATP binding cassette subfamily A member 1)
- CDKN2A (cyclin dependent kinase inhibitor 2A)
- TAFAZZIN (tafazzin, phospholipid-lysophospholipid transacylase)
- ERLIN1 (ER lipid raft associated 1)
- LYRM1 (LYR motif containing 1)
- BNC2 (basonuclin zinc finger protein 2)
- C2orf68 (chromosome 2 open reading frame 68)
- KCND3 (potassium voltage-gated channel subfamily D member 3)
- METTL4 (methyltransferase 4, N6-adenosine)
- CRBN (cereblon)
- AMZ2 (archaelysin family metallopeptidase 2)
- ATP6V1E1 (ATPase H+ transporting V1 subunit E1)
- SYNGR3 (synaptogyrin 3)
- NOC2L (NOC2 like nucleolar associated transcriptional repressor)
- BBS4 (Bardet-Biedl syndrome 4)
- CPNE6 (copine 6)
- ERGIC3 (ERGIC and golgi 3)
- TMEM258 (transmembrane protein 258)
- SH3BP5 (SH3 domain binding protein 5)

Down-regulated or lower (34):
ZNF821 ALDH6A1 HAX1 ZNF91 BEX4 GRM4 PPP4C HBB TBC1D1 AKIRIN2-AS1 HSPG2 COPS8 GAPDH ITGA2B ARHGAP35 IGFBP1 PHC1 PRAF2 TAF4 ATXN2L TCF12 HLF APAF1 ZNF862 CD27
FMO2 ZNF83 GGCX ATP2C1 ARHGAP33 APOE LSM14A ALDH2 GLP1R
